Organism: Homo sapiens
Source: Enrichr library Sciplex Drug Perturbation Signatures 2025
Set type: genes differentially expressed after treatment with a drug or compound
Resource: https://jaspar.elixir.no/

Up-regulated or higher (500):
MBD5, POFUT3, RPL15, MBNL2, SBNO1, CUL2, VIRMA, CDK19, RPL37, ESYT2, SDHB, SLC38A2, DHX29, FAM178B, KLHL8, UBC, SCFD1, RANBP10, DST, INTS12, ZYG11B, CLCN3, RPL11, DYNC2I1, LPIN2,
TACC3, SEMA3A, SCYL3, CBX3, FRYL, RPL27A, LRCH3, CRLF3, PPIG, SENP6, AHCYL1, TNFAIP8, SLC33A1, HEATR1, EHMT2, SRSF4, BRCA1, MARK2, APPBP2, TBCE, MOK, COMT, RNGTT, GCC2, FAM13A,
MRNIP, EXTL2, ACTN4, SMCHD1, OXR1, PSMF1, FGFR1OP2, NBEAL1, ZER1, FBXO28, VIM, STXBP3, DCAF7, PTH2R, ARL15, NF1, PRRC2B, CEP57, ZCCHC7, TRIM37, MAP4K3, GSE1, CCDC88A, PIGU, PLD3,
KIF1B, CENPF, INPP4B, DDB1, MRPS18C, UBE4B, CD81, NCAPD2, RPS6KC1, PKN1, SNX25, GFOD1, TKT, ANAPC1, P2RX1, MSMO1, HDAC8, RPL14, VPS8, OXSR1, FN1, VPS54, IMMT, HNRNPD, STX5,
TOP2A, MICAL2, PDE3B, NSD3, TNKS, IGF2R, HELZ, PKM, PRKCA, ARHGEF6, BORCS5, HIBCH, GOLM2, GPRC5A, NUFIP2, DNM2, MMADHC, CMC4, BCLAF1, RPS12, CBFB, FLNB, ERBIN, XRCC6, SORBS1,
ATP6V1C1, ZGRF1, GSR, EYS, CORO1C, EYA3, ZC3HAV1, CNST, CTSD, CHD4, WSB1, SYNGAP1, BSDC1, DOCK8, PDIA4, BCAS1, RAD51B, DDX6, CEP350, MICU1, PPIB, IGSF1, PPP3CA, TUBD1, ZSCAN9,
RICTOR, MSH3, NFAT5, KPNA6, CDC42BPB, PCDH9, PAXBP1, MPG, ZEB2, ZKSCAN1, P4HA1, CCDC174, PNISR, BAZ1B, MARK3, ABHD12, SEPTIN6, GDA, ZNF43, JUP, ATM, ASPM, SQLE, ARHGEF2, RPL8,
CSTF3, TFRC, ZNF326, NSUN6, NEMP1, PKD1, AGAP1, NT5C3A, SREBF2, CCDC91, CPSF1, DLG5, DPY19L3, PPP3CC, BCAS3, DLK1, CHPT1, RPLP2, PLA2G12A, SEPTIN11, KLHL20, MAN2B1, PRKCI, YBX3, MOV10,
FHOD1, RPS11, EVL, CUX1, LAMP2, KIAA1958, PRAME, SLC25A17, PTPN12, SPAG9, RAP1A, RSL24D1, LOC112694756, TFDP2, FAM184A, RPL23A, ADAM10, QSER1, LPGAT1, VPS72, ESCO1, THOC1, CDC14A, ANKRD28, ARID1A,
WDHD1, DNAH14, PRKRIP1, STK24, RCSD1, DEPDC1B, KDM5B, DENND5A, GAB2, RBFOX2, PHLPP1, MYO1D, SEC31A, MICAL3, EXO1, IWS1, HYCC1, SLC25A36, SEC24C, RPS8, PEAK1, USP54, DNA2, SESN2, SMG5,
TMSB10, UBE2D2, PIK3CG, KDM3B, LAMP1, NUDT3, DOT1L, INTS7, IL1R1, COMMD1, SFPQ, GATA2, KCMF1, SUZ12, DIAPH3, FANCA, LNPK, MFGE8, SCN9A, OSBP, ZC3H6, ATP2A3, GTF3C1, FBXO11, XRRA1,
RPL35A, ST7L, METTL14, NDUFAF2, LDB2, RSL1D1, CAND1, ANKS1A, B3GALNT2, MAD1L1, CORO7-PAM16, SNX14, SORCS1, HERC1, EHBP1L1, ZBTB20, NDUFAF6, TET1, ELF4, AQR, RBM14-RBM4, CLNS1A, MFSD11, MAP2K1, KIF13A,
FAM174B, HS3ST3A1, LCLAT1, IL23R, LMBR1, NCOR1, RIOK3, CDH12, ATRX, CTDSPL2, RNF13, MCPH1, ARPC2, ANXA11, PARVB, RPS5, WEE1, ASH1L, CAMKMT, DSCAM, NUP160, RDX, TCF12, NFIA, OGA,
DPY19L1, GNS, STRBP, NCOA1, KRT8, ARPC3, BID, RPL36A, TEC, TMEM161B, SRPK2, PCCA, SMARCA2, LYSMD3, SLC39A14, PIP5K1B, HECTD1, PPM1G, BRIP1, CNOT6, FAM193A, UBE4A, STAG2, RFX2, POLR3A,
HP1BP3, CPQ, MYO18B, CTBP2, ABO, RNF138, SH3BGRL3, CUL3, SMPD4, RLF, DENND4A, PARN, GPBP1, DMD, GPC5, USP6NL, ROBO2, NUSAP1, SCMH1, SLC2A3, MEF2C, N4BP2L2, MAN1A1, INPP5B, UBE2L3,
LRP1B, PTCD3, MSI2, CMSS1, CMIP, ATP6V0D1, PTGES2, GDE1, SEC63, FOXO3, NSMCE2, CEMIP2, SCLT1, APTX, CCNG1, ZNF609, TPX2, UBR3, G2E3, LMNA, MYOM1, HUWE1, OGFR, RABGAP1L, CSDE1,
RBM28, AMBRA1, KMT2C, SUPT6H, IPO9, DSG2, SIK3, MIB1, KDM6A, SLC30A7, RPS6, CLEC16A, ST3GAL2, ZNF100, BMPR1A, PPP1R13L, WDR26, ITGB1, NCAPG2, TTC28, PPM1D, KCNH2, TRIT1, PLEC, SND1,
PSMB7, EEF2K, P4HB, SAE1, TTC17, FLNC, SLC25A1, IMPA1, DEK, PTBP3, IGF1R, BCAP29, RHAG, SLC25A33, LRPPRC, RPL23, TBC1D5, ARPC4-TTLL3, GPATCH8, BAZ1A, ACAP3, NUCKS1, ATP1B3, SUMF1, SLC39A11,
RAPGEF2, SORT1, SULF2, NUP107, ATL2, TCF7L2, NECTIN2, STIP1, PROS1, BABAM2, ABCA8, SIL1, GLYR1, DARS1, BCL2L1, RPS21, ARPP19, RAB1A, CNTNAP2, ACBD3, BNIP3L, PABPC1, PDSS2, ECE1, SNAP29,
EPB41, IARS2, NLK, SLC10A7, AKAP12, TRPS1, TCF20, TNRC18, GABRG3, CENPP, PDPR, ZNF207, PHACTR4, CD46, MCM7, HDGFL3, BTRC, AKIRIN1, CSNK1A1, GLB1, SUGP2, LRRC41, CAP1, TOR1AIP2, TNRC6B

Down-regulated or lower (500):
ABCC4, ABL1, ACACA, ACADM, ACOD1, ADAMTS3, AFF1, AGPAT3, AGPAT5, AHI1, AK1, ALDH1A2, ALG5, ANK3, ANKRD11, ANKRD17, ANO10, ANP32B, ANXA7, AOPEP, APRT, ARHGAP18, ARHGAP21, ASAP1, ASF1B,
ATF6, ATP13A3, ATP5MC1, ATP5PB, ATXN2, AUNIP, B4GALT5, BACH2, BCAT1, BCL6, BCR, BDP1, BICD1, BLM, BLTP2, BLTP3A, BLTP3B, BLVRB, BRAF, BZW2, CAPZB, CASS4, CBFA2T2, CBFA2T3, CCAR1,
CCDC138, CCDC66, CCNY, CDC42BPA, CDC5L, CDCP1, CDK8, CDR2, CELF1, CENPC, CENPE, CENPK, CEP152, CEP170, CEP85, CEP85L, CFLAR, CHD7, CHD9, CHST11, CKAP5, CLASP1, CLASP2, CLIC4, CLINT1,
CMPK1, CMTM4, CNOT10, COASY, COLGALT2, COMMD10, COP1, CORO2A, COX5B, COX6A1, CPEB1, CPNE8, CSE1L, CUL1, CWC27, CYRIB, CYTH3, DAAM1, DAXX, DCHS2, DDX46, DDX56, DHX15, DHX9, DIAPH1,
DIP2B, DKC1, DLG1, DNAJB6, DNAJC11, DNAJC2, DOCK11, DRC8, DSTYK, DTNBP1, E2F3, ECD, ECHDC1, ECPAS, EEA1, EEF1D, EHBP1, EIF1AX, EIF2B3, EIF2S3, EIF3E, EIF3M, EIF4EBP2, ELP2, ELP4,
EML4, ENO1, ENOSF1, ENPP3, ENSA, EPRS1, ERP44, ESD, ETF1, EXOC4, EXT1, FAF1, FAM171A1, FAR1, FASTKD1, FBXO17, FBXW7, FDFT1, FGF13, FKBP8, FLNA, FLVCR1, FNBP4, FOXK1, FSCN1,
FTO, FUS, GANAB, GAPDH, GART, GEMIN5, GFM2, GFPT1, GGT7, GHITM, GLG1, GOLGA4, GOLGB1, GORASP2, GSK3B, GSPT1, H2AC6, HAUS6, HBE1, HBG2, HBZ, HECTD4, HIBADH, HIP1, HLTF,
HMGA1, HMGCS1, HNRNPA3, HNRNPF, HNRNPU, HNRNPUL1, HOOK3, HPCAL1, HSP90AB1, HSP90B1, HSPB1, IGF2BP2, IGF2BP3, IKZF1, IMMP2L, ING3, INO80, INTS8, IPO5, ITPRIP, JAK2, JARID2, KANSL1, KAT6A, KCTD11,
KDELR1, KHDRBS1, KIF14, KIF18B, KIF20B, KIF21A, KIF2C, KLHDC10, KMT2A, KMT5B, KPNA1, KRIT1, L2HGDH, LARP4B, LARS1, LBR, LDLR, LIMD1, LTBP4, MACC1, MACF1, MACROD1, MAML2, MAN2A1, MAP2K2,
MAP3K5, MAP4, MAP4K5, MCAM, MCM9, MDN1, MED12, MED13L, MED15, METAP1, MGAT5, MKI67, MKNK2, MLEC, MMS22L, MPC1, MPHOSPH9, MROH1, MRPL1, MRTO4, MSN, MTCL1, MTHFD1L, MTHFR, MTPN,
MYADM, MYCBP2, MYDGF, NAA25, NAP1L1, NCAM2, NCKAP1, NCR3LG1, NDC1, NF2, NFATC2IP, NFATC3, NFE2L1, NFIB, NFYC, NIBAN1, NKTR, NMNAT1, NMU, NOL8, NPM1, NR2C2, NR3C1, NR6A1, NRDC,
NUMB, NUP214, NUP93, NUP98, OPA3, PAFAH1B1, PANK2, PCSK6, PDLIM5, PDXDC1, PDXK, PFKFB3, PHGDH, PIAS1, PIBF1, PIGG, PIK3R1, PIP4K2A, PIP5K1C, PITRM1, PKP4, PLCL1, PLEKHM2, PLOD1, PMS1,
PNPT1, POGZ, POLK, POLR1A, POT1, PPARD, PPARGC1B, PPIP5K2, PPM1F, PPM1H, PPP2R2A, PPP2R5A, PPP2R5E, PPP4R3A, PRKAR1B, PRKAR2B, PRKCB, PRKCSH, PRMT3, PROC, PRRC2A, PSME4, PSPC1, PTBP2, PTK2,
PTMA, PTPRC, PUM3, PUS7, QKI, RAB10, RAB11FIP1, RAB27A, RAB27B, RABEPK, RAD21, RAN, RANBP2, RANBP9, RAP1B, RBBP8, RBM15, RC3H1, RELN, REPS1, REV3L, RFC2, RFX7, RHBDD1, RHD,
RHOA, RHOT1, RIPOR3, RNF111, RNF217, ROCK2, RPL19, RPL7, RPL7L1, RPS3, RPSA, RRP1B, RTN4, RUVBL2, SACK1D, SAMSN1, SCAND3, SCAP, SCARB1, SCD, SCFD2, SEC13, SENP5, SEPTIN7, SEPTIN9,
SERBP1, SERF2, SETD5, SFSWAP, SFTPA2, SGMS1, SH2B3, SHLD1, SHLD2, SKAP2, SLAIN2, SLC20A2, SLC25A21, SLC25A3, SLC25A37, SLC35F2, SLC6A6, SLC7A11, SLF2, SLMAP, SMAD3, SMARCC1, SMIM44, SMOC2, SNX17,
SNX3, SON, SOS1, SOX6, SP3, SPATS2L, SPTA1, SRBD1, SREK1, SRMS, SRRM2, SSB, ST6GAL1, ST8SIA6, STAU1, STK40, STRN3, STXBP1, SUMO2, SUPT3H, SUSD6, TAB2, TAF15, TANGO6, TBL1XR1,
TCF25, TERF2, TEX10, TFCP2, TFDP1, TFPI, TGFBR3, TGOLN2, THOC2, TIMP1, TMC6, TMEM108, TMEM116, TMEM168, TMEM181, TMEM33, TMEM50B, TMEM65, TNFRSF10A, TNPO2, TOMM70, TPR, TRAP1, TRAPPC10, TRAPPC8,
TSG101, TSLIG3B, TTC21B, TTC7B, TULP4, TXN2, TXNIP, UBA6, UBE2E1, UBE2G2, UBE2K, UBE3A, UBP1, UBR4, UFD1, UQCRH, USP14, USP15, USP25, USP32, USP33, USP48, VAPA, VKORC1L1, VMP1,
VPS13D, VTI1A, VWA8, WDFY2, WDR36, WWC2, WWOX, XIAP, XPO5, XPOT, XRCC5, YDJC, YES1, YME1L1, YWHAE, ZBTB11, ZC3H4, ZDHHC14, ZFC3H1, ZFR, ZMPSTE24, ZNF146, ZNF791, ZYG11A, ZZZ3

Set: K562 BMS-754807 1ΜM 24H
